Organism: Homo sapiens
Source: Enrichr library HDSigDB Human 2021
Set type: gene signatures collected for Huntington's disease research
Resource: https://www.hdinhd.org/

Genes (154):
NTF4, SELENOV, MYOD1, NID2, SEC14L4, TRPM1, ARL10, XPNPEP2, PLD6, HSPA1L, SCN2B, YAP1, ACE, NUDT21, CCND2, POU3F4, PRR23C, SRPX, SLFN5, ADCY6, TMC6, RNF43, ABCA8, EIF4EBP2, THEMIS,
RHPN2P1, NSG2, CRB2, PAM, TNS4, EDA2R, CARHSP1, TMCC3, SLC27A6, ANGPT1, FZD4, DENND2B, FRAT2, TNFRSF13C, TNFSF18, RP1L1, KCTD14, PAX5, SLC37A2, HMGB1, LCTL, ACSS3, CTNND1, MOAP1, VASH1,
QTRT2, TJP3, PTGFRN, PLA2G5, ZGPAT, ENPP2, PPIE, TYR, TMEM79, ZBTB8B, GALNT10, EMX1, PLA2G4A, E2F2, PRR23A, PWP2, PRR23B, KRT7, WNT10B, SNX11, SOCS7, ERF, SMOC1, UXS1, PROB1,
GLT1D1, KLHL28, FAM120C, PPP1R3B, TMPRSS11D, INKA2, FCRL6, SSTR1, ECI2, ALDH1A1, COL8A2, LIN28A, WNT3, PPP1R3E, SHQ1, DPF1, SLC45A3, CDKN1B, TNFSF9, FOXO4, SLC13A5, CPOX, DMRTA1, SLAMF7, TRPV4,
CHDH, IL17RB, WDR27, AQP1, DOK1, COL8A1, SFT2D2, DDX60, SERPINA7, ID1, HBQ1, OTUD7B, SEPTIN2, RAB20, TMEM74, CYB5D1, IL12RB1, ZNF483, FRAT1, MACC1, SACK1B, ADGRG5, RHPN2, NAALADL2, ZSCAN10,
ITPRIPL1, DUSP3, SPINT2, CD82, TRIM56, ALK, FUS, RCCD1, TMC3, FKBP9, DYNLL2, GNAI1, WNT3A, VAT1, MAN1B1, FGFR4, BCL2L14, SEBOX, SLFN12L, ANXA11, IL17RD, LIX1L, SLFN12, ACADM, TCEAL1,
DR1, ACY3, TMPRSS4, ADORA2A

Set: Up-regulated Genes In Pons Of ATXN3-dupKI HET Mice GSE117605
Study: GSE117605
